Organism: Mus musculus
Source: Enrichr library Drug Perturbations from GEO
Set type: genes differentially expressed after treatment with a drug or compound
Resource: http://www.ncbi.nlm.nih.gov/geo/

Up-regulated or higher (283):
0710001D07Rik, 1500011B03Rik, 1700080G18Rik, 1700097N02Rik, 2200002D01Rik, 2310058N22Rik, 2610524H06Rik, 2810459M11Rik, 4833417J20Rik, 6030422H21Rik, 6330531I01Rik, 9130022E09, AA986860, Abca1, Abcg8, Acaa1b, Acaa2, Acot1, Acot2, Acot3, Acox1, Acsl1, Actl10, Adamtsl5, Adat2,
Adi1, Adipor1, Afp, Agr3, Ahsp, Akr1b8, Akr1c19, Alas2, Aldh1a1, Aldh1a7, Aldh9a1, Amhr2, Ampd3, Angptl3, Angptl4, Anxa8, Apcs, Apoa2, Apoc1, Apoc2, Apod, Apol7c, Bbof1, BC022687, Bdh1,
Blvrb, Bpgm, Ccdc13, Ccndbp1, Cd24a, Cdc25b, Cdkn1a, Cdr2, Cebpd, Cfap57, Chia1, Chil3, Cirbp, Ckmt1, Cldn4, Cnksr1, Cox6b2, Cpt1a, Creb3l3, Crispld2, Ctse, Cxcl17, Cyp26b1, Cyp2f2, Cyp3a11,
Cyp4a10, Cyp4a12a, Cyp4a14, Cytl1, D930003E18Rik, Dhrs11, Dnah6, Drc12, E2f2, Ech1, Eci2, Efna4, Ehhadh, Elf5, Elovl2, Ephx2, Eppk1, Fabp1, Fabp5, Fads1, Fam162b, Fam220a, Fbp2, Fech, Fkbp1b,
Fos, Ftl1, Gdf15, Gdpd1, Glo1, Glul, Gm11772, Gm11827, GM19974, Gm9777, Gpx1, Grina, Gstp1, Gulo, Gypa, H1f2, H2-T7, H2bc27, H2bc4, Hba-x, Hbb-b2, Hbb-bh1, Hbb-y, Hilpda, Hmgcs2,
Hscb, Hsd17b2, Hspb6, Icam4, Ier3, Ifna1, Igf2bp2, Igfbp1, Il20, Il34, Inhca, Insc, Insig1, Isg20, Itih2, Jak3, Kcne4, Kcnk1, Kel, Khk, Krt15, Krt4, Leap2, Lgals3bp, Lgals4,
Lipc, LOC100504898, Lpcat3, Lpin1, Lpin2, Lss, Ly6a, M1ap, Mab21l4, Map3k6, Marco, Mchr1, Mir22hg, Mkrn1, Mlxipl, Mogat1, Mok, Mreg, Ms4a4d, Msl3l2, Msln, Mt1, Mt2, Mt3, Myh14,
Mzb1, Ncoa4-ps, Nmb, Nupr1, Nwd1, Pard6b, Pdk4, Per1, Perp, Pex11a, Pgam2, Pir, Pisd-ps1, Pisd-ps3, Pla1a, Pla2g12b, Plaur, Pnpo, Pof1b, Poll, Ppil6, Prdx2, Prodh2, Prss22, Ptk7,
Rabl2, Rap1gap, Rarb, Rassf6, Rassf7, Retsat, Rftn1, Rgcc, Rgn, Rnase2a, Rnase4, Rnf186, Rnf39, Rsad2, Rsph9, Rtkn2, S100a14, S100a6, S100a8, S100g, Scd1, Scnn1a, Scnn1b, Selenbp1, Sema7a,
Serpina7, Serpine1, Sgpp2, Slc25a20, Slc25a37, Slc25a39, Slc27a2, Slc39a4, Slc39a5, Slc44a3, Slc45a3, Slc4a1, Slc66a1, Slc6a14, Slfnlnc, Smoc1, Snca, Snhg12, Xdh, Sowahb, Sox13, Specc1, Spink5, Sprr1a, Spta1,
Srebf1, Stk25, Supt4a, Sybu, Tekt4, Tent5b, Tent5c, Tff3, Tgfbi, Tinagl1, Tm4sf4, Tm7sf2, Tmc4, Tmem212, Tmem62, Tmt1a3, Trim10, Tspan2, Tspan8, Tspo2, Ttc9, Tulp1, Txnrd2, Ubac1, Ube2l6,
Ube2o, Uqcc5, Wfdc1, Wfdc17, Wipf3, Zbtb8b, Zfp120, Zfp13

Down-regulated or lower (317):
1110006E14RIK, 130004C03, 2010109K09Rik, 2210016H18Rik, 2210418O10Rik, 2310067E19Rik, 2610028L16Rik, 2700079J08Rik, 4833414E09Rik, 4833428M15Rik, 4930588G05Rik, Grp, 5530402H23Rik, 5830408B19Rik, 5830411K21RIK, 5830427D02RIK, 5930436O19Rik, 6720427H10Rik, 6720477C19Rik, 7030407E18Rik, 9030425L15Rik, 9030425P06Rik, 9230108I15Rik, 9430047G12Rik, 9530010C24Rik,
9630010G10Rik, 9630023C09Rik, 9930017N22Rik, A130004G11Rik, A130012E19Rik, A2m, Abca6, Abcc9, Abhd8, Abi3bp, Acta1, Adam12, Adam19, Afap1l2, Agr2, Agtr2, Ahsg, AI504432, Akr1c6, Alb, Amph, Aoc3, Apoa1, Apoc3, Apof,
Arhgap11a, Arhgap18, Arhgdib, Armcx1, Aspg, Aspn, Atp12a, Atp8b1, AU021025, AW046287, AW112010, B230214O09Rik, B430203I24Rik, B4galt4, B830007D08Rik, Birc5, Bmp4, Bms1, Brwd3, C130075A20Rik, C80889, C85445, Ca3, Ca4, Camp,
Casq2, Cass4, Ccna2, Ccnb1, Ccnb2, Cd200, Cd276, Cd44, Cd48, Cd52, Cd74, Cdc42ep2, Cdca8, Cdh16, Cenpa, Cenpc1, Cep55, Cfh, Chi3l1, Cks2, Clec4a3, Clec4n, Clec7a, Cnmd, Cnn1,
Col11a1, Col15a1, Col1a1, Colec12, Cps1, Cpxm1, Crlf1, Cth, Cthrc1, Cwc22, Cxcr4, Cybb, Cyp2c68, Cyp2c70, Cyp2e1, Cyp3a41b, D17H6S56E-5, D430019H16Rik, D530037H12Rik, D5Ertd798e, D630039A03Rik, Dab2, Dcaf15, Depdc1a, Dexi,
Dleu2, Dmxl1, Dubr, DXErtd242e, E430010N07Rik, Ear1, Ect2, Egfl6, Egr1, Lbp, Eml1, Fam111a, Fbn2, Fga, Fgb, Fgg, Fpr1, G0s2, G2e3, Gamt, Gata5, Gc, Gbp10, Gdf10, Ggh,
Gimap1, Gm10336, Gm14326, Gm14399, Gm14419, Gm14434, Gm19990, GM20309, Gm2590, Gm2897, Gm3373, Gm4354, Gm4415, Gp2, Gpm6b, Gps2, Gpsm2, Gstt1, H2-Aa, H2-Ab1, H2ax, H2bc21, Hapln1, Hdc, Heg1,
Hmbox1, Hmgb1l, Hmmr, Hnrnph3, Hoxb5, Hpx, Hsph1, Htra1, Igip, Iigp1, Islr, Itih4, Jpt2, Kif11, Kif18b, Kif20a, Kif22, Kng1, Kntc1, Lcn2, Ldb2, Lipa, Lmnb1, LOC100503146, LOC548102,
LOC552876, LOC552908, Lpar4, Ltf, Lum, Ly6e, Mad2l1, Mbl2, Mbnl3, Mdk, Meox2, Mex3b, Mgp, Mirg, Mirlet7d, Mme, Mndal, Msrb2, Msrb3, Mtm1, Muc5b, Mup7, Myct1, Myh3, Myh8,
Myl1, Mylpf, Ngp, Nid2, Nod1, Nppa, Nr2f1, Mia, Oxct1, P2ry14, P4ha1, Pabir2, Pabpc4l, Pcdh17, Pcolce2, Pex26, Pglyrp1, Pilra, Pimreg, Plek, Plvap, Plxnd1, Ppbp, Ppp1r3c, Prc1,
Prdm8, Prss35, Psmb9, Psmd6, Pth, Qser1, Rab32, Rasl12, Rbm45, Rbm46, Reg3g, Retnla, Rgs10, Rian, Robo2, Rrad, Rspo1, Scgb3a1, Scube2, Sdf2l1, Serpina1a, Serpina1c, Serpina3k, Serpina6, Serpinh1,
Sertad4, Spp1, Shisa2, Slc36a2, Slc7a10, Slit2, Smarcd3, Snai1, Spin4, Srpx, Tchh, Tex15, Tg, Tgfb1i1, Tifa, Tinag, Tmem178, Tmem181b-ps, Tnc, Tnfsf10, Tnnc2, Tnni1, Tnnt3, Tox3, Trf,
Trim12c, Trim59, Trps1, Tshz3, Tuba8, Unc5c, Usp11, Vcam1, Vgll3, Wif1, Xlr3b, Zfp62, Zfp647, Zfp654, Zfp760, Zfp931, Zfta

Set: Perfluorooctanoic Acid 9554 mouse GSE13044 sample 3522
Study: GSE13044
